Gene list: CUL3
Species: Homo sapiens
Database: Harmonizome dataset CM4AI KOLF21J CRISPRi Gene Perturbation Atlas
Description: cullin 3. This gene encodes a member of the cullin protein family. The encoded protein plays a critical role in the polyubiquitination and subsequent degradation of specific protein substrates as the core component and scaffold protein of an E3 ubiquitin ligase complex. Complexes including the encoded protein may also play a role in late endosome maturation. Mutations in this gene are a cause of type 2E pseudohypoaldosteronism. Alternatively spliced transcript variants encoding multiple isoforms have been observed for this gene. [provided by RefSeq, Mar 2012] (NCBI Entrez Gene Database, 8452)
Set type: gene perturbation
Association: gene-gene perturbation associations by differential expression of gene A following perturbation of gene B
Measurement: gene expression by RNA-seq

Increased expression (217):
RS1, SLIRP, OR10A4, CYP4A11, CSTL1, OR2J3, SLC22A13, OLIG3, CEP295NL, RPL27A, UGP2, DNASE1L3, HEATR9, ISM2, BPIFA2, KLF17, TMPRSS11A, RASL10A, ASB15, MEGF6, AKAP14, HPCAL4, DIRAS2, ADAD1, ATP1A4,
AIPL1, STEAP4, SPAG8, SLC10A5, PCDHGA11, CD22, ADAMTS18, ANKRD30A, FAM240A, ATOH7, MMP20, GIMAP2, ARSF, GADL1, PTGER2, ZNF556, GNAT3, TDRD6, FSCN2, KYNU, SPINT4, ACTL10, LY6S-AS1, H1-6, GNGT2,
GIPC3, DDC, PTH1R, C3AR1, ST6GALNAC2, STX11, FMO2, H3-3A, CCN4, CLXN, LIPT2-AS1, SPMIP3, SYSRN, C1orf202, CTXND1, RHEX, H3-7, MUCL3, RTL5, C1QTNF9B, LMNTD1, SASH3, BARX2, C1QTNF1, KLRF2,
RNF113B, TLR8, OVOL3, GGACT, CALCA, VCX3B, COX8C, ACE2, ABCC12, NHLH1, CYC1, LY6H, SMTNL1, DTD1, FAM228A, OR7D2, MROH5, TNFRSF18, ALOXE3, CLDN34, FAIM2, HAMP, GAB4, NOG, OSR1,
CTXN2, GFI1B, C10orf105, MAOA, LRRC4C, LRCOL1, MORC1, PIH1D2, CRYBA1, CDC20B, RAD51AP2, EHF, COX7B2, TRIM55, SERPINB3, SLC6A13, SLC6A12, SPATA3, C11orf16, CHI3L2, KLHL41, GPR150, DGCR6, CYP26B1, SYNE3,
OTC, TIPE2, KRT15, OR52N2, FCAR, TIGD3, PTCRA, C1orf105, CCNI2, NYX, ADRA1B, SLX1B, DNAJB6, PADI1, ANGPTL5, TRHR, AHSG, PFN2, CEACAM20, OXER1, ASCL5, LAT2, CD8B, ART1, GDPD3,
FOSB, PRTN3, TSPAN19, PHOX2A, WDFY4, IBSP, ADGRF5, PAG1, GTF2H3, HIGD2B, KCNJ11, HERC3, ZBED3, ARVCF, H3C7, DDIT4L, DCLK3, TRIL, LDHA, LHX6, GNAO1, ZNF292, H4C5, RPS9, DLGAP4,
PSMC4, AKIRIN1, PLA2G4C, MRPL22, CSNK2B, ATG4A, HSD17B7, CAD, NAV3, WFDC2, SEC22B, MTA1, MET, COX7A2L, QRSL1, NDUFS1, EPG5, ARHGAP24, HUS1, WAPL, SNX21, PTH2R, CCDC88C, CACFD1, PLA2G12A,
ALDOA, CLUH, PICK1, GABBR2, AVPI1, ZNF595, MRPS30, HMGN3, ORAI2, P3H2, TM2D3, CCDC157, CTTN, XRCC1, MIGA1, ZNF525, BTBD6

Decreased expression (111):
NAP1L5 TNS1 MOB3B CLDND2 ARHGDIG NBPF10 ZRANB3 CDHR1 MAP3K6 SACK1A SRRM5 ISG20 BANK1 SLC24A4 STAC3 MTPN BEAN1 PPP3CC MAGEH1 TCEAL7 GRIN2D SLIT2 COA1 STKLD1 ATP5MK
TAF5L ZMIZ2 SLC35B3 SPTLC3 ADNP LINC02762 PELI3 SLC23A1 ZSCAN22 PRR22 KCNE1 SULT1A2 TNC C1orf146 SH2D6 FNDC11 MATCAP2 EPOP MTSS2 RAD9B CD70 PPM1L PLB1 DNAI2 USH1G
SMIM36 CEP104 TMPRSS11E SH3TC2 IQCN TIE1 LCP2 PHOSPHO1 SMKR1 TNN PLD6 TMEM61 SMIM17 RELN COL17A1 GABRR1 MUC19 PDXK KCNA1 VWA3A ESPNL NFE2 ACAN RBP2 DHRS2
NELL1 USP31 ZNF267 H3C2 MZT2A ARMH1 COMMD10 IL10RB SYNCRIP USP24 ANKAR BSCL2 TRIM5 RADIL ANKRD13C MXD3 CDC26 SLC35A5 GLRB DCLRE1B MTCL3 PBX1 CD164L2 AMMECR1 TRIM58
CAPN3 CUL3 SLC1A4 EIF4A2 MEX3A MAGI2 ZBTB7B PHIP AFF4 OPHN1 ADGRA3
